Organism: Homo sapiens
Source: Enrichr library LINCS L1000 Chem Pert Consensus Sigs
Set type: genes differentially expressed after treatment with a drug or compound
Resource: https://maayanlab.cloud/sigcom-lincs/#/Download

Up-regulated or higher (245):
AADAC ACAA2 ACADVL ACOT7 ACP2 ADAM10 AGPAT5 AKAP12 AKAP7 ANGPTL4 ANO10 ANXA1 APLP2 ARG2 ARHGAP6 ARHGEF40 ARIH1 AZGP1 B3GNT2 BCR BEX4 BSCL2 BST2 BTBD3 CAAP1
CALR CANT1 CANX CASP2 CCN3 CD40 CD9 CDC20 CDC37 CDKN1C CEP55 CFD CHAC1 CHI3L1 CHST11 CHST2 CIAPIN1 CNIH3 CPT1A CRIP2 CSF3R CTNND1 CTSW CXCL12 DEFA5
DEFA6 DEFB1 DEPTOR DGKZ DHRS11 DHRS7 DKK3 DNM1L ECH1 ECHDC2 EEF1A2 EIF2S3 EIF5 EIF5A ELAC2 ENDOD1 ENPEP FAM111A FARSA FBXO11 FZD7 GALNT10 GDF15 GMDS GMPR
GOLM1 GPAA1 GPC1 GPD1L GPI GRAMD2B GRAMD4 GREM1 GSPT2 HAL HBD HEPH HNRNPL HOMER3 HOXC10 HOXC6 HYOU1 IDH2 IDH3B IFNGR1 ITGB3 ITM2A JADE2 JAG1 KANK1
KLF4 KLHL21 KLK1 LEPROTL1 LGALS3 LGR5 LUM LYPD1 MAF MAGED1 MAP2K5 MBOAT7 MCOLN1 MELK MFGE8 MFSD1 MINDY1 MKKS MKNK2 MOAP1 MPC1 MRPL16 MT1M MT2A MYH9
MYLK NCAPD3 NDRG1 NDRG2 NEFH NID1 NPTX2 NR2F1 NR3C1 NTS P3H2 PACSIN2 PBXIP1 PCYOX1L PDGFC PDGFD PDIA3 PDK4 PDZD8 PF4 PFKM PFKP PHLDA1 PIEZO1 PIGB
PIN1 PLAT PLD3 PLEK PLIN2 PLSCR3 POP5 PRKACB PRKAR2B PRKCA PRKCH QPCT RAB21 RBM15B RCAN1 REG1A REG3A RFC3 RFK RND3 RNF128 RNF130 RNF14 RNF167 RPS4Y1
RPS6KA2 RRAGD RRM2 RRP12 SCGB2A2 SCPEP1 SEL1L SEMA5A SERPING1 SH3BGRL SH3BP4 SHC1 SIDT2 SIRPA SLC25A20 SLC35A3 SLC38A1 SLC38A2 SLC4A1 SLC7A1 SMAD1 SMARCA2 SMC1A SMC2 SMPD1
SORL1 SPINT2 SPON2 SSR3 STAT4 STT3A SVIL TAGLN TAP1 TARP TBC1D9B TBL1XR1 TBX3 TCF15 TCF7L2 TCTA TEK TFPI2 TM7SF2 TMEM109 TMEM135 TMEM259 TMPRSS2 TMX4 TPM2
TRIB2 TRIM22 TSPAN13 TSPAN4 TSPYL5 TST TTC19 TUBB2A UBR7 UCHL1 VRK1 WLS WT1 WWTR1 XPNPEP1 ZBTB1 ZBTB16 ZMIZ1 ZMPSTE24 ZMYM2

Down-regulated or lower (245):
ABAT, ACKR1, ACOX2, AHR, AK1, AK4, AKR1C2, ALOX5, ALOX5AP, ANOS1, ANXA3, AP1S1, APOBEC3A, ARAP2, ARL6IP1, ATF3, ATP6V1C1, ATXN1, BAG2, BBOF1, BEX1, BFAR, C3, C6, C7,
CA12, CA8, CAP2, CAPG, CAV1, CAV2, CAVIN1, CBX3, CCNA1, CD14, CD163, CD1E, CD93, CDKN1B, CDS1, CETN2, CFB, CFH, CFI, CHN1, CHN2, CKS2, CLEC5A, COL11A1, COL15A1,
COL2A1, COMP, COX7A2, CP, CPNE1, CTSC, CTSH, CTSK, CXCL2, CXCL8, CYB5A, CYBB, CYP1B1, CYP4B1, DAPK1, DIO2, DKK1, DLK1, DNAAF1, DPT, DPYSL2, DSP, DTX4, DUOX1, DYNC1LI2,
EDNRA, EFNB2, EGR1, ELF3, ELOB, EMP3, ENC1, ENPP1, ENTPD1, EREG, F13A1, F5, FAP, FBN2, FCGBP, FILIP1L, FLRT2, FPR1, FRS2, GABARAPL2, GPRC5A, GRB14, GSK3B, GSTA1, GSTM3,
GSTO1, GUCY1B1, HCFC1R1, HEATR1, HMGCS1, HOMER1, HOPX, HSPA6, ID3, IER3IP1, IER5, IFT57, KCNJ15, KIAA0753, KLF5, KMO, KYNU, LAMB1, LCN2, LDHA, LMO3, LPAR6, LTF, LYPLA1, LYZ,
LZTFL1, MAGEA3, MAGEA6, MAOA, MARCKS, MBNL2, MECOM, MEIS1, MET, MFAP2, MFHAS1, MMP1, MRTFB, MTUS1, MXRA5, MYO1B, NDUFAB1, NELL2, NKX2-1, NME5, NRIP1, NUAK1, OLFML2B, OPHN1, OVGP1,
OXA1L, PCP4, PDE3B, PDGFRL, PEG10, PEG3, PEX2, PFN2, PI3, PKIA, PLK1, PLPPR4, PLXNC1, PODXL, PPP1R13B, PPP4C, PRDX1, PROM1, PRPF40A, PRPS1, PSMD10, PTGIS, PTPN3, PTPRD, R3HDM4,
RAB14, RAB31, RAD1, RAD21, RBL2, RBP4, RBPMS, RDX, REEP1, RGCC, RGS10, RIMS2, RNASE1, RNPS1, RPIA, RYBP, S100A7, S100A8, S100A9, S100P, SAT1, SCN3A, SCRG1, SCYL3, SELE,
SERPINA5, SERPINF1, SFN, SFTPB, SGCE, SLC12A8, SLC16A6, SLC1A3, SLC27A2, SLC34A2, SLC7A11, SLIT2, SLPI, SNCAIP, SPARCL1, SPATS2L, SPINK1, SPINK5, SPON1, SPRY1, SQLE, SRC, ST3GAL1, TAF1D, TAGLN2,
TANK, TCEA1, TENM1, TES, TF, TFAM, THBS1, TKT, TMC5, TWIST1, UGCG, UPK1B, VNN1, VSIG4, WASL, WDR19, WFDC2, ZBED2, ZC2HC1A, ZNF423

Gene set: LUC GALP
